BRD-K88510285_B675700.cdx_LOVO_6.0_h_0.04_um
Homo sapiens, Harmonizome dataset LINCS L1000 CMAP Signatures of Differentially Expressed Genes for Small Molecules

Set type: small molecule perturbation
Association: gene-small molecule associations by differential expression of gene following small molecule perturbation
Measurement: gene expression by L1000 assay

Increased expression (55):
- ZNF165 (zinc finger protein 165)
- HSPA6 (heat shock protein family A (Hsp70) member 6)
- SLC3A2 (solute carrier family 3 member 2)
- DPT (dermatopontin)
- CEBPB (CCAAT enhancer binding protein beta)
- PTGS2 (prostaglandin-endoperoxide synthase 2)
- NIBAN1 (niban apoptosis regulator 1)
- NQO1 (NAD(P)H quinone dehydrogenase 1)
- GNL3L (G protein nucleolar 3 like)
- MICAL2 (microtubule associated monooxygenase, calponin and LIM domain containing 2)
- TMEM158 (transmembrane protein 158)
- SLC7A11 (solute carrier family 7 member 11)
- HSPA1A (heat shock protein family A (Hsp70) member 1A)
- SPOCK1 (SPARC (osteonectin), cwcv and kazal like domains proteoglycan 1)
- MAFF (MAF bZIP transcription factor F)
- MTHFD2 (methylenetetrahydrofolate dehydrogenase (NADP+ dependent) 2, methenyltetrahydrofolate cyclohydrolase)
- GADD45A (growth arrest and DNA damage inducible alpha)
- DDIT3 (DNA damage inducible transcript 3)
- DDIT4 (DNA damage inducible transcript 4)
- CLDND1 (claudin domain containing 1)
- FKBP14 (FKBP prolyl isomerase 14)
- GDF15 (growth differentiation factor 15)
- CADM1 (cell adhesion molecule 1)
- COL5A2 (collagen type V alpha 2 chain)
- NFIL3 (nuclear factor, interleukin 3 regulated)
- ARHGEF2 (Rho/Rac guanine nucleotide exchange factor 2)
- HERPUD1 (homocysteine inducible ER protein with ubiquitin like domain 1)
- ATF4 (activating transcription factor 4)
- MT1M (metallothionein 1M)
- 1060P11.3
- FHL2 (four and a half LIM domains 2)
- CHAC1 (ChaC glutathione specific gamma-glutamylcyclotransferase 1)
- VTCN1 (V-set domain containing T cell activation inhibitor 1)
- FOXF2 (forkhead box F2)
- SCG5 (secretogranin V)
- CA2 (carbonic anhydrase 2)
- SERPINH1 (serpin family H member 1)
- RGCC (regulator of cell cycle)
- IFRD1 (interferon related developmental regulator 1)
- SIK1 (salt inducible kinase 1)
- EIF5A (eukaryotic translation initiation factor 5A)
- ASNS (asparagine synthetase (glutamine-hydrolyzing))
- DNAJB1 (DnaJ heat shock protein family (Hsp40) member B1)
- MAP1LC3B (microtubule associated protein 1 light chain 3 beta)
- XIST (X inactive specific transcript)
- PLAUR (plasminogen activator, urokinase receptor)
- ATF3 (activating transcription factor 3)
- DUSP1 (dual specificity phosphatase 1)
- HMOX1 (heme oxygenase 1)
- CXCL8 (C-X-C motif chemokine ligand 8)
- GCLC (glutamate-cysteine ligase catalytic subunit)
- BAG3 (BAG cochaperone 3)
- CXCL2 (C-X-C motif chemokine ligand 2)
- IPO13 (importin 13)
- FOSL1 (FOS like 1, AP-1 transcription factor subunit)

Decreased expression (77):
ACSL1, ADH1B, AGTR1, AOX1, APOD, ARL6IP5, ATP5ME, BLVRA, CA12, CAST, CCL19, CCNA2, CCND1, CD59, CHMP2A, CXCL9, CYB5A, CYBA, DACH1, DDX3Y, EEF1A2, EIF1AY, ENPP2, ERBB2, ERBB3,
F12, FABP4, FBP1, FHL1, HOXA10, IGFBP4, IGHM, IKZF1, IMPDH2, IRF8, KAZN, KCTD12, KLK11, LEPR, MARCKS, MCUB, METRN, MGLL, MGST2, MLEC, MVP, NME3, OXTR, PEBP1, PECAM1,
PLAT, PLK1, POLR2L, PRR7, PTGDS, PXMP2, RBM47, RPL27A, RPL38, RPS11, RPS4Y1, S100A8, S100A9, SLC1A1, SLC39A8, SLC4A4, STMN1, TCN1, TFPI, TGM2, TLR4, TMEM243, TNIP1, TNS1, TSPAN3,
TSPAN4, ZCCHC24
